Set: CRCGN009_HEPG2_24H:H04
Species: Homo sapiens
Database: Harmonizome dataset Carcinogenome Chemical Perturbation Carcinogenicity Signatures
Description: hexachlorophene 5.0 um perturbation at 24 h in HEPG2 (Carcinogenome)
Set type: small molecule perturbation
Association: gene-small molecule perturbation associations by differential expression of gene following small molecule perturbation
Measurement: gene expression by L1000 assay

Increased expression (355):
INPP1 TXNRD1 TIMP2 TRIB3 STX1A ANO1 ZFP36 CNPY3 GFPT1 FOSL1 IGFBP3 KIFBP CDPF1 GFOD1 ABCC5 POLD4 ARHGEF2 NPC1 SQSTM1 CHMP6 MTHFD2 LSR CASC3 ABHD4 CYCS
DDIT4 RRS1 GRB10 IER3 AARS1 SHB DNAJB2 BIRC2 UBQLN2 STIMATE GOLT1B PPARG CDK7 VAT1 EGR1 IGF2BP2 CIAO3 MYC CSNK1E MVP IL4R MICALL1 BACE2 EIF4EBP1 TICAM1
LRP10 MBNL2 TRIM13 RAB11FIP1 PTPN12 RELB RFC2 RGS2 ADO TRIB1 TIPARP RAP1GAP TCFL5 RFNG ALAS1 TERF2IP STAP2 PTK2 PCK2 IFRD1 NOTCH1 FHL2 KLHL21 FOXJ3 DNM1L
NANOS3 PCDHB11 CAMTA2 SOCS2 MBNL1 ZBTB35 PNKP EPS8 SQOR PRKCQ PDE8A CD55 CEBPG IKBKE SOX4 SERPINB8 ZFAND1 SARS1 ATF6 H2BC21 GTPBP2 LCN2 PMAIP1 PSMD2 TESK1
GARS1 DUSP8 LOC128125814 PTPRK ZYX ADGRG1 PRAF2 RIPK4 TNIP1 DLGAP4 TP53BP2 VGLL4 RB1 WDR13 PPP2R5E SMAD3 NDEL1 PRKCD NUP58 HERPUD1 MAFF SH3GLB1 RBM6 JOSD1 CEACAM1
MAP7 PDGFA KHDC4 NIBAN1 RRP12 CYTH2 CLCA4 CARS1 ATP6V1E1 ATF3 GNL1 EVL KDM6B UNC5B SRC EIF2B5 RAB11FIP2 KDM5A SNAI1 MAG HSD3B2 PPARD ZBTB10 ATF4 B3GNT3
DHRS3 ZFAND5 MMP7 YIPF3 WIPI1 PXDC1 SYNGR3 ANKRD11 MAST2 CDC42EP1 FUT1 POLR3C MYO1D ABL1 SLC35A3 NR1H2 BCKDHA PYGB NARS1 GRWD1 ST18 MAP3K2 GOLGB1 VPS11 RRAGA
MARS1 FBXO7 YARS1 ATOSB NFKB1 CAMK2N1 RTCA TMEM184B STAT5B ZNF343 DUSP3 F2RL1 UPP1 MMUT CLIP2 SPSB1 RHBDF1 ZPR1 KCTD9 GPX2 CDK5R1 ITCH RUSC2 YJU2B BCL2L13
PLK3 DUSP5 SLC20A2 YPEL5 ITGA5 OSBPL2 WARS1 SMAGP RIOK3 BYSL SPINT1 MCCC1 PPP1R15A SERINC1 OSGIN2 GCLC ARL14 IQCB1 BMP3 GNL2 TSSC4 CARD14 CLIP4 DNMT3A CLEC5A
UBR2 GSDMB ARID4B GABRP LGALS9C BEST1 TES REM1 EIF4A2 PADI2 LARP6 NCOA3 GTF2E2 ASNS RAI14 SYNJ2 PHLDA2 CLTB GADD45A ADORA2B MBTD1 APOBR THBD EIF2B3 TGFB1I1
GCC1 PLEKHA1 AGPAT4 KLF13 CIRSR DDX10 TLK2 PIK3CA ITGA2 EPHA2 MTCH1 OSGIN1 TJAP1 LAD1 BTBD3 IER2 KLRF1 HSPG2 DSG2 RB1CC1 UGT1A10 CAB39 TRAPPC6A RAPGEF5 TNFSF14
EPRS1 ETV6 LHCGR EHF PFDN2 CEACAM7 PORCN KLF9 IARS1 GDI1 CCNB1IP1 KRT12 PHKA1 GHITM GPC1 VPS37B NGRN MYH9 GIPC1 TAF4B CACNG2 ACTN4 NR4A3 GPATCH8 SNAI2
LPXN MXI1 GABARAPL1 PLA2G4C KIAA0513 NPDC1 KLF3 ROPN1B ATG101 BAG6 FOSB UNC13D EPS8L3 IGF2R H2BC17 RASA2 GOLT1A PUM3 CASP2 NHLH1 ABCC1 MAN2A1 SPON2 TAX1BP1 SDC1
RGCC TBCC RTN4 NCK1 UBE2Q1 DNM2 MYOF MSI1 MBTPS1 SMNDC1 TENT4A STX5 TESPA1 RNF11 CRYGB NXPE4 IL2 RALB ACAP2 CSGALNACT2 RBCK1 MACO1 SH2D2A ZFAND3 MED8
IKBKB TDRD3 GRM3 TMEM156 HSPA13

Decreased expression (352):
CD320, B4GAT1, LSM6, PLEKHJ1, POLE2, PGAM4, CCNB2, PARP1, HSPA1A, HSPB1, STMN1, ZNF274, NLRP2B, THAP11, BLCAP, CCNA2, MELK, TMEM109, NUP85, MYBL2, GLOD4, GTF2A2, IDH1, STUB1, TLR4,
PCBD1, ITGAE, ISOC1, HAT1, TOP2A, HSD17B10, CDK1, RPIA, SUV39H1, PAFAH1B3, CEBPA, CCDC86, HMGA2, POLR1A, AKR7A2, PXMP2, HACD3, PSRC1, RNASE7, AURKB, BIRC5, LBR, G3BP1, PSME2, UBE3C,
RUVBL1, NFIL3, CBR1, ASF1B, PIK3R4, CDC20, PLK1, MRPS16, DECR1, WASHC4, ADI1, MLEC, MRPS7, IARS2, DHX29, PGM1, LRIG1, NENF, SLC2A6, SLC37A4, LOC124907782, PCNA, NT5DC2, CDK4, HSD17B11,
AKAP8, PSMG1, MCM10, TSEN2, CRYZ, TFDP1, TCTN1, DCK, MRPL12, FIS1, POP5, CPSF4, POLR2L, PKIG, POLR2I, SCAND1, AMDHD2, CASP7, ID2, LAGE3, KIF11, MRPL11, PRCP, ZW10, PEG10,
TXLNA, TK1, CETN3, COG7, DERA, PCCB, SRSF9, ICAM3, PROS1, SKIC8, NUP107, PAXIP1, SNRNP25, HADH, PPP1CA, RECQL4, TRAPPC4, NPY, DDB2, ATP5IF1, CIAPIN1, FEN1, KANSL1, KIF14, RPA3,
FBXL12, VKORC1, FANCI, RFC5, MRPL16, MYCBP, ATP6V0B, LSM5, TATDN2, TMEM50A, NCAPG2, PEBP1, CDKN1B, CSK, ATP5MF, TIPIN, DAG1, RBM14-RBM4, ERCC6L, PEPD, NUP62, DUT, SS18L2, GNAS, NPC2,
HMOX1, MGST2, HNRNPA2B1, MTCH2, CENPS-CORT, KIF15, TLCD3A, PARG, DTYMK, MSH6, SNRPD3, EPB41L2, ARF5, BNIP3, CDC25B, ATP5MC3, PLCB3, CDCA8, FIRRM, MTARC1, CCNB1, HNRNPH2, NUDT1, ACYP1, FAM111A,
BST2, PAGR1, ZWINT, CDCA3, UNC119B, MAD2L1, XPO1, FKBP3, OIP5, CENPA, GEMIN6, TMEM106C, TRIAP1, HOXA5, VAV3, KIFC1, PSME1, PPIC, UQCRQ, SNRPF, ACAA1, SLC25A20, UBL5, DLGAP5, PIGF,
MPC2, HSPA14, RMI1, MRPL34, HNRNPM, TSPAN6, THOP1, TRAPPC3, KHK, TARBP1, SNRPG, TRIP13, GINS2, CCDC85B, C2CD5, PLA2G15, FZD4, MAT2A, NDUFB3, EXOSC9, UQCR10, NFKBIA, ZDHHC6, PDF, HMG20A,
MYH10, RLIG1, SEPHS1, NDUFA1, RBX1, NCAPD3, PIP4K2B, HMGB2, CCNF, CHCHD7, ZWILCH, LYRM1, CCNO, SACM1L, SAC3D1, NDUFB1, ENDOG, SLC2A8, LSM4, CNNM3, PGRMC1, TUBB6, SPDL1, DFFB, ANAPC15,
NDUFC1, PPP4C, RPS27L, TEDC2, MIS18A, SLC35B1, UBE2C, SPPL2A, ABI3BP, PRPF4, TFAM, NCAPH, COX6A1, DSCC1, ANP32A, SLIRP, ARL6IP1, AURKA, RPL26L1, CCDC51, FIBP, KIF4A, NAALAD2, NDUFS6, SNF8,
MRPL19, ACOT9, NASP, NDUFA7, LSM2, DYNLL1, PRDX4, CCND3, GINS1, ATP5MJ, HMGB3, SLC27A5, ERH, ABHD14A, ATP5PD, PDIA6, UNG, CHAD, MRPL23, DNAAF2, SPAG5, SNX1, CBR4, DNMT3B, UBE2N,
CARHSP1, SORD, SERPINA1, CDKN3, TMEM14A, PTTG1, IVD, NME4, PDZK1, MAP4K1, EED, HNMT, CDC7, BBS1, PRR7, NR1H3, CCNE1, TSPAN3, COX8A, TMPO, MRPL35, EDC4, FAU, SH3D19, COL9A1,
ACP2, DHFR, POLR2G, BANF1, AP3S1, RPLP1, YKT6, TMED10, PLCXD1, ORC6, PPY, GNAI2, WASHC3, SLC1A1, DTL, TROAP, LSM3, PPM1G, ZBED1, ELAVL1, FOXM1, COX7B, SASH3, KCNMB4, ENO3,
ARHGAP19, PRUNE1
